Organism: Homo sapiens
Source: Enrichr library Gene Perturbations from GEO
Set type: genes differentially expressed after knockdown, knockout, mutation or overexpression of the named gene
Resource: http://www.ncbi.nlm.nih.gov/geo/

Up-regulated or higher (419):
ABAT, ABCA12, ABCA17P, AGR2, AK4, AK5, ALDH6A1, AMIGO2, ANK3, ANKRD20A11P, ANKRD20A5P, ANKRD20A9P, ANKRD30A, ANPEP, ANXA3, ANXA9, AOX1, AP1G2, AP3S1, ARHGDIB, ARMCX1, ARNT2, ASRGL1, ASS1, ATP11B,
ATP1A4, ATP1B1, ATRNL1, BACE2, BEX2, BMERB1, BMPR1B, BPIFB1, C12orf56, C1orf226, C5orf46, CA2, CALML5, CAMK2N1, CAP2, CAPN8, CCNO, CCT6B, CD1A, CD207, CD24, CDCP1, CDH3, CEP15, CERT1,
CFAP300, CFC1, CFD, CHAD, CHI3L2, CHPT1, CLCA2, CLEC5A, CLGN, CLIC6, CLSTN2, CLUL1, COL11A1, COL4A5, COL4A6, COL9A3, COXFA4L3, CPA3, CPPED1, CRABP2, CRIP2, CRYBG1, CST1, CST2, CST4,
CST6, CXCL8, CYB5R2, CYP4B1, CYP4F22, CYP4F8, CYP4X1, CYP4Z1, CYP4Z2P, DCD, DEGS2, DHRS2, DHX29, DIRAS3, DLK1, DLX2, DNAAF11, DNAJC12, DNAJC15, DNAJC3, DSP, DUSP4, ECHDC3, EDARADD, EDNRA,
EFNA1, EFNA4, EFNA5, EFNB2, EFS, EGLN3, EGOT, EGR3, ELF5, ELL2, ELOVL2, ENC1, ENOX1, ENTREP1, ERP27, ETNPPL, F2RL1, F3, FAM3B, FANK1, FAR2P2, FBXL3, FBXO15, FBXO16, FCER1A,
FCGBP, FERMT2, FGD5, FGF10, FJX1, FLRT3, FMO9P, FMOD, FOXI1, FRMD6, FST, FZD3, GABRP, GALNT3, GALNT6, GASK1A, GCNT2, GGT6, GJA1, GJB2, GLA, GLRX, GLYATL2, GPATCH2, GRB14,
GRHL3, GRIA2, GSPT2, GSTP1, GUCY1A1, GXYLT2, H4C3, HHEX, HLA-DQB1, HLA-DQB2, HLA-DRB3, HMGCS2, HOXC10, HPGDS, HPX, HS6ST2, ID4, IER3, IGSF21, IK, IL32, IL6ST, INSYN2A, ITPRID2, KBTBD7,
KCNMA1, KCNQ5, KERA, KIAA0040, KIF13B, KIF5C, KIT, KITLG, KLF4, KLF5, KLHL1, KLK11, KPNA3, KRT14, KRT15, KRT17, KRT19, KRT23, KRT5, KRT6B, LIMCH1, LINC00467, LINC00623, LINC01016, LINC01087,
LINC01139, LINC02381, LOC100134445, LOC100288985, LOC100506501, LOC100506828, LOC100507263, LOC100507516, LOC100507603, LOC100509635, LOC101927468, LOC285812, LOC285835, LOC727820, LONRF3, LRG1, LRP2, LRRN1, LTF, LURAP1L, LY75, MACC1, MAOB, MAP1B, MAPT,
MATN3, MED15P9, METTL18, MGAM, MGP, MKX, MRPS21, MS4A14, MS4A7, MSX2, MT-ND6, MUC1, MUC16, MUCL1, MXI1, NALF1, NAT1, NBEA, NDP, NEDD9, NELL2, NFIA, NFIL3, NIBAN1, NLGN4X,
NLRP5, NME7, NOSTRIN, NPTX2, NR1D2, NR2F2, NR4A2, NRIP3, NTN4, NUCKS1, OAZ3, OMD, OSBPL6, P2RY2, PAPSS2, PAQR4, PDE8B, PDP1, PDZK1, PDZK1IP1, PFKFB3, PGR, PIBF1, PIERCE1, PIGR,
PIK3R1, PKIB, PLAAT4, PLCB1, PMAIP1, PMEPA1, PNMA2, PNMA8A, POGK, PON3, POTEM, PPL, PPP2R3A, PRAG1, PRELID3B, PROM1, PRPS2, PRR16, PRRG4, PRSS23, PSD3, PTER, PTGR1, PTHLH, PTPN14,
PTPRK, PTPRT, PYCARD, PYGL, RAB31, RAB38, RAI2, RASGRP1, RASSF5, RBP5, REEP1, REEP6, RET, RIPK4, RLN2, RNF183, RPL38, RTN1, S100A10, S100A2, SCGB1D2, SCGB2A2, SCGB3A1, SCUBE2, SDC1,
SEC14L2, SECTM1, SEMA3C, SERHL2, SERPINB5, SFRP1, SHISA2, SIGLEC15, SIMC1, SLC16A1, SLC16A6, SLC28A3, SLC40A1, SLC44A3, SLC46A3, SLC4A4, SLPI, SMYD3, SOSTDC1, SOWAHA, SOWAHC, SOX11, SPATA17, SPP1, SRARP,
STC2, STEAP1, STEAP2, STK32B, SUSD3, SUSD4, SYT13, SYT17, TARP, TAX1BP3, TCEAL4, TCEAL9, TCF7L2, TCN1, TDRD12, TDRD5, TENT2, TENT5B, TFAP2B, TFAP2C, TFF1, TGFBR3, THBD, TMC5, TMEM164,
TMEM38B, TMEM45A, TMEM45B, TMEM47, TMEM63C, TMPRSS3, TNFRSF11B, TNN, TP53BP2, TPH1, TPRG1, TPSAB1, TPSB2, TRGC2, TRIM13, TRIM58, TRIM9, TSPAN5, TSTD1, UBD, UGT2B15, UGT2B28, UHMK1, UVRAG, VANGL2,
VSTM2A, VSTM2A-OT1, VTCN1, VWA5A, WLS, WNT5A, ZFP82, ZNF112, ZNF136, ZNF177, ZNF423, ZNF542P, ZNF57, ZNF610, ZNF618, ZNF667-AS1, ZNF711, ZNF750, ZNF879

Down-regulated or lower (181):
ADAMDEC1, ADCY1, ADIPOQ, AGT, ALDH1A1, ALDH5A1, ALDOC, ALG8, ALOX15B, AMFR, ANO1, AQP11, ASCL1, BCAS4, BRF2, BRINP2, C15orf40, C6orf141, CAPS, CBR1, CCDC117, CCDC9B, CCL8, CD177, CEACAM5,
CHGB, CLEC3A, CLEC3B, CNTNAP2, COPG1, CORO6, CPB1, CPLX1, CPS1, CRIPAK, CRISPLD1, CXCL13, CYFIP2, CYP2J2, DDHD2, DEFA3, DIO1, DISP2, EGFL6, EIF4EBP1, ELOVL7, ELP2, EPB41L3, EPDR1, FABP4,
FFAR2, FGF13, FLI1, FSIP1, FYB2, GAB2, GALNT12, GATA3-AS1, GGT1, GGTLC1, GHR, GPER1, GSTA4, H2AC17, H2AJ, H2BC21, H2BC5, H2BC8, H3C10, H4C8, HBA1, HBB, HERC2P9, HOMER2, HOXB2,
HOXB5, HS3ST2, HSPA1A, IGKV4-1, IRS2, KCNC2, KCNJ3, LOC100287497, LOC100287572, LOC100505730, LOC100506935, LOC100507025, LOC100507100, LOC100510224, LOC100510692, LOC102659288, LOC153682, LOC284837, LOC286052, LRRC69, LSM1, MAPK8IP1, MGLL, MMP12, MS4A4A,
MSMB, MT1H, MTFMT, MUC5B, MZB1, NAF1, NARS2, NDUFAF6, NGRN, NKAIN1, NOVA1, NPY1R, NPY5R, NQO1, NSG2, NTS, OTUD6B-AS1, OXTR, PAX8-AS1, PCSK1, PCSK1N, PIR, PKDCC, PLA2G7, PLPP5,
PPP1R16A, PRAME, PRUNE2, PTBP2, PTP4A3, RAD51C, RETREG1, RNFT1, RSPO3, S100A8, S100G, SAA2, SARS2, SCGN, SCNN1B, SERF2, SERPINA6, SERPINI1, SFRP4, SGPP1, SIM1, SIX1, SIX4, SLC39A8, SLC7A5,
SLC7A6, SLCO2A1, SLITRK5, SLITRK6, SLURP1, SNHG1, SNHG17, SNHG9, SNORA72, SNRNP40, SORD, SPAG5, SPAG6, SYDE2, SYT1, TAFA5, TMA16, TMEM200B, TMEM64, TNNT1, TPD52, TSKU, TUSC3, UBE2S, USP18,
USP35, VPS37A, YWHAZ, ZBED5-AS1, ZC3H8, ZDHHC2

Gene set: PIK3CA Mutation human GSE22035 sample 1502
Study: GSE22035
